Organism: Homo sapiens
Source: Enrichr library L1000 Kinase and GPCR Perturbations
Set type: genes differentially expressed after knockdown, knockout, mutation or overexpression of the named gene
Resource: https://clue.io/

Up-regulated or higher (300):
ABCD2, ABCD4, ABCF2, ABHD8, ABRAXAS2, ACHE, ACOT11, ACSBG2, ACSL6, ADAM20, ADAM5, ADCK2, AGFG2, AGRP, AKAP3, AKAP6, ALOXE3, ALX3, AMOT, ANAPC13, ANKRD7, ANP32CP, ASIC3, ASIP, ASMT,
ASMTL-AS1, ATP2B3, ATP4A, ATP6V1D, ATP6V1H, AVPR1A, B3GALT1, BCAP29, BCL2L10, BMP3, BTN2A3P, CABP2, CACNA1E, CADM3, CADM4, CATSPERG, CC2D1A, CCDC181, CCDC33, CCT8, CDKL5, CDX4, CIB2, CIRSR, CLDN11,
CLTA, CLTC, COL19A1, CPLANE2, CRACDL, CTAGE1, CTAGE11P, CUL3, DCAF15, DCAF17, DNAJC28, DRD3, DUSP21, EDRF1, EEA1, EEF1A1, EFNA2, ELAC1, ETV1, EVI5, EYA3, FAM50B, FAM76A, FBXL18, FBXO22,
FCGR1A, FGF6, FKRP, FLJ13224, FOXB1, FOXE3, FRMD8, FSHR, GABRA4, GABRA6, GADD45GIP1, GAS8-AS1, GATA4, GCK, GH2, GIP, GJA9, GPR137, GPR32, GPR50, GRK4, GRM1, GSG1, GUCA1A, GUCA1B,
GUCY2D, H1-6, H2BC11, H2BC3, H4C6, HCFC2, HCRT, HCRTR1, HOXA1, HOXA6, HOXA7, HOXD13, HPS6, HTR7P1, IFT54, IFT56, IL22, IMPG2, INCENP, INPP5J, IQSEC2, IRS4, ITGB1BP1, JAK3, KCNC4,
KCNH1, KCNJ14, KDM4D, KIF25, KIF5C, KIR3DX1, KISS1, KLHL1, KLK15, KRT19P2, KRT37, KRT9, LBX1, LCMT2, LETM1, LOC100130331, LOC100130741, LOC400084, LY6G5C, LY6G6E, MAGEC2, MAL, MAPK11, MBL1P, MCMBP,
MCPH1, MED18, MED27, METAP2, MFAP1, MIER2, MIP, MRM3, MTA2, MTMR8, MUSK, MYO7B, N4BP2L2-IT2, NAGLU, NDUFS1, NGF, NHERF4, NHLH2, NOS3, NOX3, NRG2, NUDT9, OR12D2, OR1F2P, OR2B6,
OR2H1, OR2H2, OR3A2, OR5I1, OR7A17, OTUD7B, PCBD1, PEX13, PIDD1, PIK3C3, PIK3CG, PIK3R3, PMS2P4, POU3F2, PPARA, PPFIBP2, PPIA, PPP1R37, PPP2R2D, PRAMEF10, PRAMEF11, PRDM13, PRDM16, PREX2, PRICKLE3,
PRKAG2, PRPS1L1, PSMD1, PSORS1C1, PURG, RANBP3, RBMXL2, RBPJL, REG1CP, RGS7, RHEB, RIF1, RND2, RNF126, RNF17, RNF25, RNF8, RPL23A, RPL27, RPL32, RPL41, RPL7A, RPL9, RPLP0, RPLP1,
RPS10, RPS13, RPS15, RPS18, RPS24, RPS3A, RRAGB, RTCA, SACK1E, SARDH, SCAPER, SCNN1D, SENP5, SERGEF, SHANK1, SIRT4, SLC12A6, SLC13A2, SLC19A4P, SLC22A17, SLC24A1, SLC4A5, SLC5A7, SMIM2, SNCG,
SP100, SPATA31C2, STAM2, STOML1, SYN3, TAAR3P, TAF6L, TAOK2, TAS2R4, TAS2R9, TBC1D1, TBC1D13, TBC1D22B, TECTA, TEX13A, TEX28, TIAL1, TLR4, TMC7, TMEM115, TMLHE, TNNI3K, TNP2, TPT1, TRIM46,
TRMO, TRPM3, TSSC4, TTC4, TUBG2, UBIAD1, URB1, USP14, USP33, VENTXP1, VIPR2, WNT1, YIPF4, YJU2, ZFTRAF1, ZNF324B, ZNF335, ZNF35, ZNF442, ZNF45, ZNF460, ZNF576, ZNF79, ZP2, ZPR1P1

Down-regulated or lower (300):
PHF24, SLIT1, IGHA1, GLYR1, HTR4, MZF1, PDCD6, NOTCH3, C6orf47, ZNF75D, CABP1, EIF4G2, FAM149B1, BRD7P3, CBX8, NAB2, RRBP1, CCDC85B, IGHG1, KRT8, MPPED1, DUS2, EDN2, ING4, TNKS,
SLCO2B1, PHF20, LOC730227, H3C11, DKFZP434A062, SLC22A1, S100A6, HTR2A, TNFRSF21, ITGB1, RORB, OPRM1, PATZ1, PRSS23, SLC7A5, THG1L, LIG3, DRD4, MYC, GPR25, ART1, ZBTB14, FOXRED2, TJAP1, DERA,
SHC3, USP34, PRDM11, MLEC, FBXO38, PPP6R2, SNX13, C3orf36, NUDT7, RPSA, S100A13, FOXO4, ZBTB17, HSPB1, EDN1, CHRNA10, NCR1, MRPS16, DAGLA, FXYD7, PRSS53, H2BC13, DMWD, RIC3, RNFT1,
EBLN2, SLC5A2, ITGAE, TRBC2, GFM1, SLC5A5, RASGRF1, UNC5B, SLC35B1, CEP250, ZZEF1, LMAN2, PRX, SNTB2, DRD5, CNOT6, LARGE1, CACNG3, LAD1, LOC100507424, FAM153A, IGFBP3, SETDB1, BAZ2A, ANXA4,
PDE6A, TLE1, ICAM5, RPL10A, RUNX1, CHMP4A, SPMAP2, CYP2B6, XPNPEP3, GARNL3, KRT35, CAMK1G, CIITA, C8B, CAMK2A, SHBG, DPY19L1P1, MAT1A, AP3B1, DELE1, WDR55, ASIC4, HNRNPA3P1, ZFP64, TACR1,
NCOA3, CYP1A2, DIS3, ELOB, SLCO1B1, EGFR, PPP5C, FAM106A, XYLB, ATP11A, SUPT6H, SCARB1, LOC100507619, EPM2A, EIF5, CBR4, CTDSPL, KDM4C, GP6, IBTK, DESI2, PDCD11, ATP6V0A1, APTX, VWA7,
PKNOX1, LPA, DYRK1A, KLHL18, GCNT4, KRT81, NYX, CHD4, CHTOP, BAIAP2L2, UBE2D2, TCF3, APBA1, RASGRP2, LPAL2, KDM8, OGA, WIZ, FOXJ2, CACNA1C, EHD2, MASP1, ERC1, GIPR, GCKR,
MSX2, CEBPB, APBB3, PCSK6, YIF1B, GP9, KALRN, TAS2R14, DSTNP2, CCL16, PLCB2, TUG1, CEP104, BAIAP2, AXIN1, U2AF2, ASB1, RGS6, ATRX, PSME3IP1, POU6F1, GUCY1A2, KLHL25, AFAP1, LOC100131532,
PAX1, RECQL5, LOC100287483, OVOL1, PRR34, OS9, TNK2, PCDH11Y, CEACAM3, HOXC13, RAI1, LSM5, CFAP70, EPRS1, TCF20, POPDC2, KIR2DS5, PDE4D, DVL2, NPHP1, SLC6A9, PRPH2, TUB, VWA1, MAST1,
FLJ11292, CSNK1A1, RPL3, SUGP2, GNAS, MC1R, SCN10A, C8A, SMARCC1, CANX, IBA57, PCNX2, RREB1, RORC, TCOF1, ENOX2, MTSS2, NSD1, FGF18, STEEP1, LOC80054, ADM2, NPAP1, AHI1, MRNIP,
ATP2A2, PIK3R2, PICK1, TRIM52, RPL35A, ALDH1B1, PRPF3, HLA-DOA, A4GALT, ITGAX, JMJD6, RIN3, TRIO, KCNB2, GPR12, KLKB1, S1PR2, PADI4, MTNR1B, IFNA21, NCOR2, CDC25B, TRAF2, ZNF354A, B3GALT5,
KIAA0509, GGA3, OR1F1, FSTL4, NFX1, B4GALNT1, PRKCE, MAP3K19, FTL, LINC03124, KSR1, SH3PXD2A, TNRC6B, ZNF747, S100A4, COLGALT1, FGF22, HMGXB3, MATR3, KIF24, MAP3K14, CHRNE, SPP2, AARS1, RPL10

Gene list: EPHA2 knockdown 96h A549
